HCN3 knockdown 96h A549
Homo sapiens, Enrichr library L1000 Kinase and GPCR Perturbations

Set type: genes differentially expressed after knockdown, knockout, mutation or overexpression of the named gene
Resource: https://clue.io/

Up-regulated or higher (300):
ABCD4, ACADVL, ACAP2, ACKR5, ACOXL, ADAM18, ADAM3A, ADARB2, ADCY2, ADORA1, ADRA1A, AGPAT3, AKAP1, AKAP6, ALK, ANKRD36, ANKRD36BP2, ANKS1B, ANP32CP, ARC, ARSF, ASGR1, ATP8B3, ATRNL1, ATXN2L,
ATXN7L1, AVIL, B3GALT1, B4GALT7, BNC1, BPNT1, BRSK2, C14ORF56, C1QL1, C3orf36, C5AR2, CACNB2, CACTIN, CAMK1G, CASD1, CBX4, CCAR2, CCPG1, CCT8L2, CD244, CDKN1A, CEBPD, CELA3A, CEMP1, CEP83,
CINP, CMKLR2, CNOT4, CNTN5, COPG2IT1, CRB1, CRHR1, CRYBA1, CTNNA2, CUL4A, CYLC1, CYP2C19, CYP39A1, CYP4F2, DALRD3, DCAF7, DCLK2, DDR1-DT, DHRS12, DHRS7B, DLL3, DNAI1, DNAI4, DNAJC28, DPF3,
DRD3, DRICH1, EEF1E1, EFCAB14, ELL, EPO, ERC2-IT1, EVI5, EXOC6B, EXOSC1, F2RL3, F9, FAAP24, FAM149B1, FAM182A, FAM182B, FAM224A, FBXO28, FBXW10B, FES, FGFR3, FKBP5, FLJ13224, FLT4, FNDC8,
FOXB1, FOXD3, FRAS1, FUT5, GABRA4, GALK2, GAS8-AS1, GDNF, GHSR, GLP1R, GLRA3, GNL1, GOLGA6A, GPALPP1, GPC5, GPN3, GPR135, GPR162, GPR45, GPR63, GRIP1, GRM7, GRTP1, GTPBP10, H4C13,
H4C7, H6PD, HAND2, HAP1, HLA-B, HOXA6, HS3ST3B1, HS6ST1, HTR6, IFI16, IFNA14, IFT54, IFT74, IGKV1-5, IGSF9B, IL12B, IL17A, IL18RAP, IL1R1, IMP4, INE1, INTS1, IQCE, IQCK, IQSEC2,
ISG20L2, ITIH1, IZUMO4, KIAA0087, KIRREL1, LBX1, LILRP2, LIN37, LINC00115, LLPH, LOC100130741, LOC100134713, LOC100287483, LOC100507164, LOC155060, LOC399904, LOC57399, LOC647070, LPAL2, LPCAT3, LRRK1, MAML3, MAPKAPK5, MASP1, MCM3AP,
MECOM, MED12, MED9, MFAP1, MGC4859, MLLT1, MMP8, MORN1, MPIG6B, MSH4, MSL2, MTCL2, MUSK, MYL3, MYO1C, MYO5A, MYO7B, NADSYN1, NCOR2, NDUFB7, NECTIN1, NEUROD6, NLGN4Y, NOL4, NPAS1,
NPY2R, OCLM, ODAD2, OLIG2, ONECUT1, OPRL1, OR2J3, OR3A1, OR3A2, OR51E2, OR7C1, OR7E19P, OR7E87P, OSBPL7, P2RY6, PCDH11X, PCDH11Y, PCDHB8, PDE6A, PDX1, PHF24, PIGB, PKLR, PMCHL1, PNRC1,
POFUT2, POU1F1, POU3F2, PPIP5K1, PPP1R2C, PRAMEF10, PRDM9, PRKN, PSG7, PURG, RADX, RASGRP2, RBMXL2, RFXANK, RIMS1, RPRM, RREB1, S1PR2, SARDH, SAT1, SCN4A, SIGLEC8, SIM2, SLC10A2, SLC45A2,
SLC4A10, SLC4A5, SLC7A10, SLCO1C1, SMIM8, SORCS3, SOX14, SP3P, SPACA1, SPATA31F2P, SSH3, STK10, SYT12, TAPBPL, TBX6, TEKT2, THEMIS2, THNSL1, TIGD6, TIMM44, TMOD2, TNP2, TOX, TRBV10-2, TRIM46,
TUBA8, TUBB4A, TYMS, UBA5, UPB1, URB1, VAV1, VPS53, VSX1, WIZ, WRAP73, WSCD2, XRCC4, ZFAND1, ZFHX2, ZKSCAN8, ZNF355P, ZNF446, ZNF471, ZNF500, ZNF518A, ZNF646, ZNF696, ZNF770, ZNF81

Down-regulated or lower (300):
TCTN3 ST6GALNAC4 CRY2 C2orf42 DNAJC13 SOX4 PHLPP2 GABRG3 RPL21 HSP90B1 HERC3 PFKL ZFP64 PCBD1 SH3BP5 CDC42EP1 SMARCD1 MAPKAPK2 MBIP TEAD3 SGMS1 ATRAID PGM1 PYGO1 KLF17P1
PDE4D DMTN WASHC4 NEUROD4 ZDHHC6 RPN1 RPS23 CDKL2 PSMB5 BASP1 GMPS KEL CDON KIF5C ANKRD40 ATP1A3 PAGR1 SCIN RRM1 CSTF2 RPL37 ATF2 TM9SF3 MTMR1 ALDOC
MYBPC3 SLC35B1 TRIAP1 USP8 POP5 PLIN1 MYCBP2 ME3 MSI1 TAF1A TIAM1 AOPEP FTH1P5 ATP5F1C DNM1 EPB41L4B C1orf159 LYVE1 ZFP30 PORCN DDX56 RBBP7 RTCB ANXA4 DPH2
MPZL1 MID1 EIF5 KIR2DL5A ZWINT COG7 AQP2 SLC6A6 UBE4A SDF4 USP39 SNRNP27 ORC2 OTOR NENF PSAP RPLP1 SEC22A KMT5A TNIK AUNIP PLAGL2 ARK2N URB2 SCCPDH
UTP14C ZNF639 PIK3R3 CDK13 MPI LARGE1 RPS6KA3 TRMU TTLL5 CHRNA5 CHST10 NPDC1 SIGLEC1 ERF TRPC4AP HSPA12A TRAK2 MADD SMG6 CA11 KCTD2 CHRNA6 HTR7P1 SEMA4F SPHK2
TRMT61B F2R CCHCR1 DDX1 KIR2DS1 APEX1 GTF3A ZNF484 PRMT8 HSPA1L KAT8 EIF4EBP1 ZCCHC8 IFT122 LRCH1 UBR7 MFAP3 SZRD1 TMEM209 NUP160 KIF3C CHFR AHSA1 GUCY2C RPS27L
DPYSL2 PYCR1 PI4KB TTC39A IGSF3 CCT5 AMBRA1 OXSR1 PSME4 PCNX2 EIF2B1 TEX261 EBF2 E2F6 PDGFRL ANKRD46 TMCO1 MPHOSPH10 ARID4B MAPK14 PANX1 TPT1 MED14 NRG1 FBN1
ELP1 MARCHF6 DDC MYD88 SCN7A PPP1R11 GSTM5 RETSAT MTCH2 CIAPIN1 ZNF532 CCNE1 ACKR2 CDK7 DNA2 YIPF2 OR1F2P ERN2 H1-0 TIA1 ADPGK RFC5 DEK PCIF1 SLC5A5
TBC1D15 PIK3C2B CORO2B RECQL5 APBB1 CD47 RBM38 SHBG NPTX2 PHF10 CFAP74 EXOG GNAT3 PAK1 KDM5B CCDC25 SLC43A3 XBP1 FEV SEPHS1 MBD3 DVL2 CYP4F12 GSTM1 TMEM109
DENND2B SUSD6 CEP85 TRAFD1 QPCT SLC2A8 LANCL1 MTA2 TFRC CEMIP2 KIR2DS5 YOD1 ALOX15 AACS LRRFIP2 NIPSNAP1 TEX264 TBCE INPP5K NKAIN1 SLC16A4 MYOC GGA3 CTSD IQCB1
WDR76 TSC22D2 TMEM222 VAT1 BMP2K CACYBP CAMSAP1 CLCNKB CD36 GINS3 AP2M1 PFKFB4 USP21 JAK2 SIRT3 HIPK3 C6orf47 TSC1 BCO1 AGBL5 UNC119B PSD4 UBP1 ABHD10 RBBP5
SLC25A38 WDR33 COX8A PPARG LOXL2 GPS1 NAAA MAPRE3 C11orf58 ANXA2 ATMIN SLC18A1 CHCHD7 MYO1B EML1 CAV3 ENTREP3 ZRSR2 OXA1L SV2B TMPRSS2 LGALSL DPM2 BLVRA ASB7
